Set: LJP005 HEPG2 24H-GSK-1059615-1.11
Species: Homo sapiens
Database: Enrichr library LINCS L1000 Chem Pert
Set type: genes differentially expressed after treatment with a drug or compound
Resource: https://clue.io/

Up-regulated or higher (50):
- AKR1C1 (aldo-keto reductase family 1 member C1)
- TRAF5 (TNF receptor associated factor 5)
- AKR1C2 (aldo-keto reductase family 1 member C2)
- AKR1C3 (aldo-keto reductase family 1 member C3)
- ADIPOQ (adiponectin, C1Q and collagen domain containing)
- BASP1 (brain abundant membrane attached signal protein 1)
- DPYD (dihydropyrimidine dehydrogenase)
- PLCB1 (phospholipase C beta 1)
- ADH1B (alcohol dehydrogenase 1B (class I), beta polypeptide)
- CDKN1C (cyclin dependent kinase inhibitor 1C)
- NTS (neurotensin)
- TARBP1 (tRNA guanosine 2 -O-methyltransferase TARBP1)
- TUSC3 (tumor suppressor candidate 3)
- LEPR (leptin receptor)
- CCNG2 (cyclin G2)
- TWF2 (twinfilin actin binding protein 2)
- CDKN2C (cyclin dependent kinase inhibitor 2C)
- FXYD2 (FXYD domain containing ion transport regulator 2)
- SLC2A10 (solute carrier family 2 member 10)
- BCL6 (BCL6 transcription repressor)
- LCN2 (lipocalin 2)
- HSD17B11 (hydroxysteroid 17-beta dehydrogenase 11)
- PXDN (peroxidasin)
- AZGP1 (alpha-2-glycoprotein 1, zinc-binding)
- MGLL (monoglyceride lipase)
- LY6E (lymphocyte antigen 6 family member E)
- LDOC1 (LDOC1 regulator of NFKB signaling)
- BDH1 (3-hydroxybutyrate dehydrogenase 1)
- TRIB2 (tribbles pseudokinase 2)
- XIST (X inactive specific transcript)
- PRKCA (protein kinase C alpha)
- ITM2A (integral membrane protein 2A)
- NNMT (nicotinamide N-methyltransferase)
- LGALS8 (galectin 8)
- C1orf115 (chromosome 1 open reading frame 115)
- TNNT1 (troponin T1, slow skeletal type)
- EPHX1 (epoxide hydrolase 1)
- TNFSF10 (TNF superfamily member 10)
- ABCG1 (ATP binding cassette subfamily G member 1)
- TFPI (tissue factor pathway inhibitor)
- HOMER2 (homer scaffold protein 2)
- AGTR1 (angiotensin II receptor type 1)
- ANPEP (alanyl aminopeptidase, membrane)
- TMC5 (transmembrane channel like 5)
- N4BP2L1 (NEDD4 binding protein 2 like 1)
- BCAM (basal cell adhesion molecule (Lutheran blood group))
- TNS3 (tensin 3)
- ITGA4 (integrin subunit alpha 4)
- FZD2 (frizzled class receptor 2)
- ERBB3 (erb-b2 receptor tyrosine kinase 3)

Down-regulated or lower (48):
- ADRB2 (adrenoceptor beta 2)
- AK1 (adenylate kinase 1)
- AREG (amphiregulin)
- BMP2 (bone morphogenetic protein 2)
- CADM1 (cell adhesion molecule 1)
- CCND2 (cyclin D2)
- CCNE2 (cyclin E2)
- CCT2 (chaperonin containing TCP1 subunit 2)
- CD24 (CD24 molecule)
- CNN3 (calponin 3)
- CRCT1 (cysteine rich C-terminal 1)
- DDIT4 (DNA damage inducible transcript 4)
- DSC2 (desmocollin 2)
- DSG3 (desmoglein 3)
- ECM1 (extracellular matrix protein 1)
- EIF2S1 (eukaryotic translation initiation factor 2 subunit alpha)
- EIF3J (eukaryotic translation initiation factor 3 subunit J)
- FGFBP1 (fibroblast growth factor binding protein 1)
- FOSL1 (FOS like 1, AP-1 transcription factor subunit)
- HIGD1A (HIG1 hypoxia inducible domain family member 1A)
- HOPX (HOP homeobox)
- HSPB8 (heat shock protein family B (small) member 8)
- IGHM (immunoglobulin heavy constant mu)
- IGKV1-5 (immunoglobulin kappa variable 1-5)
- IGKV4-1 (immunoglobulin kappa variable 4-1)
- KRT6A (keratin 6A)
- KRT6B (keratin 6B)
- LY6D (lymphocyte antigen 6 family member D)
- MAPK13 (mitogen-activated protein kinase 13)
- MICAL2 (microtubule associated monooxygenase, calponin and LIM domain containing 2)
- MPZL2 (myelin protein zero like 2)
- ODC1 (ornithine decarboxylase 1)
- RHCG (Rh family C glycoprotein)
- RHOB (ras homolog family member B)
- S100A2 (S100 calcium binding protein A2)
- SERPINB2 (serpin family B member 2)
- SERPINB5 (serpin family B member 5)
- SERPINE1 (serpin family E member 1)
- SFN (stratifin)
- SFTPB (surfactant protein B)
- SLC16A1 (solute carrier family 16 member 1)
- SPINK5 (serine peptidase inhibitor Kazal type 5)
- SPRR1A (small proline rich protein 1A)
- SPRR1B (small proline rich protein 1B)
- SPRR2B (small proline rich protein 2B)
- SPRR3 (small proline rich protein 3)
- SYNCRIP (synaptotagmin binding cytoplasmic RNA interacting protein)
- UPP1 (uridine phosphorylase 1)
